# CPC019 A375 6H-BRD-K55116708-10.0

Organism: Homo sapiens
Source: Enrichr library LINCS L1000 Chem Pert
Set type: genes differentially expressed after treatment with a drug or compound
Resource: https://clue.io/

Up-regulated or higher (65):
- BRIX1 (biogenesis of ribosomes BRX1)
- PMPCA (peptidase, mitochondrial processing subunit alpha)
- BABAM2 (BRISC and BRCA1 A complex member 2)
- NR2F6 (nuclear receptor subfamily 2 group F member 6)
- JMJD7 (jumonji domain containing 7)
- DPM3 (dolichyl-phosphate mannosyltransferase subunit 3, regulatory)
- ALDOA (aldolase, fructose-bisphosphate A)
- GATA3 (GATA binding protein 3)
- ST3GAL6 (ST3 beta-galactoside alpha-2,3-sialyltransferase 6)
- CCND2 (cyclin D2)
- ITGB3 (integrin subunit beta 3)
- DDR1 (discoidin domain receptor tyrosine kinase 1)
- EIF2B3 (eukaryotic translation initiation factor 2B subunit gamma)
- CCL5 (C-C motif chemokine ligand 5)
- CASKIN2 (CASK interacting protein 2)
- RARB (retinoic acid receptor beta)
- ABHD5 (abhydrolase domain containing 5, lysophosphatidic acid acyltransferase)
- CD47 (CD47 molecule)
- SYNRG (synergin gamma)
- CARMIL1 (capping protein regulator and myosin 1 linker 1)
- REX1BD (required for excision 1-B domain containing)
- BNC2 (basonuclin zinc finger protein 2)
- NFIB (nuclear factor I B)
- BZW1 (basic leucine zipper and W2 domains 1)
- PMP22 (peripheral myelin protein 22)
- CLCA2 (chloride channel accessory 2)
- GDF3 (growth differentiation factor 3)
- APOF (apolipoprotein F)
- ANKRD12 (ankyrin repeat domain 12)
- CCND1 (cyclin D1)
- SHC1 (SHC adaptor protein 1)
- DKFZP434A062 (uncharacterized LOC26102)
- PNLIPRP2 (pancreatic lipase related protein 2 (gene/pseudogene))
- MISP (mitotic spindle positioning)
- DIPK2B (divergent protein kinase domain 2B)
- AAGAB (alpha and gamma adaptin binding protein)
- CNOT7 (CCR4-NOT transcription complex subunit 7)
- INO80B (INO80 complex subunit B)
- CEP97 (centrosomal protein 97)
- NPBWR2 (neuropeptides B and W receptor 2)
- BMP3 (bone morphogenetic protein 3)
- EP300 (EP300 lysine acetyltransferase)
- GFRA3 (GDNF family receptor alpha 3)
- ABCA6 (ATP binding cassette subfamily A member 6)
- ATXN10 (ataxin 10)
- DTL (denticleless E3 ubiquitin protein ligase adapter)
- AURKA (aurora kinase A)
- DPF2 (double PHD fingers 2)
- CD4 (CD4 molecule)
- DDR2 (discoidin domain receptor tyrosine kinase 2)
- HLTF (helicase like transcription factor)
- NRF1 (nuclear respiratory factor 1)
- ACSBG1 (acyl-CoA synthetase bubblegum family member 1)
- CDHR1 (cadherin related family member 1)
- AFF1 (ALF transcription elongation factor 1)
- SKP1 (S-phase kinase associated protein 1)
- MAP2K7 (mitogen-activated protein kinase kinase 7)
- CLN3 (CLN3 lysosomal/endosomal transmembrane protein, battenin)
- RAC2 (Rac family small GTPase 2)
- CD81 (CD81 molecule)
- CACNB2 (calcium voltage-gated channel auxiliary subunit beta 2)
- GYS1 (glycogen synthase 1)
- NR0B2 (nuclear receptor subfamily 0 group B member 2)
- BEX4 (brain expressed X-linked 4)
- NPHP4 (nephrocystin 4)

Down-regulated or lower (20):
IQCH, ZWILCH, ZSCAN2, CORIN, ABHD2, DUSP7, IFNA2, WSB1, ZSCAN18, PTPRK, ZXDB, CLASRP, ZXDC, ATP2B2, ABCC8, LRP10, ZWINT, SGCB, TCF12, FAM120A
